Organism: Homo sapiens
Source: Harmonizome dataset Tahoe Therapeutics Tahoe 100M Perturbation Atlas
Set type: drug perturbation
Association: gene-drug perturbation associations by differential expression of gene following drug perturbation
Measurement: gene expression by RNA-seq

Increased expression (100):
- AKAP12 (A-kinase anchoring protein 12)
- FBN1 (fibrillin 1)
- DCBLD2 (discoidin, CUB and LCCL domain containing 2)
- DLG1 (discs large MAGUK scaffold protein 1)
- PLAT (plasminogen activator, tissue type)
- SERPINE1 (serpin family E member 1)
- COL1A2 (collagen type I alpha 2 chain)
- COL3A1 (collagen type III alpha 1 chain)
- LOXL2 (lysyl oxidase like 2)
- ABCA1 (ATP binding cassette subfamily A member 1)
- ERRFI1 (ERBB receptor feedback inhibitor 1)
- TFPI (tissue factor pathway inhibitor)
- PSD3 (pleckstrin and Sec7 domain containing 3)
- SPARC (secreted protein acidic and cysteine rich)
- B2M (beta-2-microglobulin)
- STC1 (stanniocalcin 1)
- ZBTB20 (zinc finger and BTB domain containing 20)
- AKT3 (AKT serine/threonine kinase 3)
- UBC (ubiquitin C)
- APP (amyloid beta precursor protein)
- COL5A2 (collagen type V alpha 2 chain)
- SOD2 (superoxide dismutase 2)
- ADAM17 (ADAM metallopeptidase domain 17)
- PPFIBP1 (PPFIB scaffold protein 1)
- P4HA1 (prolyl 4-hydroxylase subunit alpha 1)
- COL8A1 (collagen type VIII alpha 1 chain)
- LOX (lysyl oxidase)
- GPC6 (glypican 6)
- PHC3 (polyhomeotic homolog 3)
- ITGB1 (integrin subunit beta 1)
- ELL2 (elongation factor for RNA polymerase II 2)
- THBS2 (thrombospondin 2)
- SPTBN1 (spectrin beta, non-erythrocytic 1)
- SBF2 (SET binding factor 2)
- IQGAP1 (IQ motif containing GTPase activating protein 1)
- UAP1 (UDP-N-acetylglucosamine pyrophosphorylase 1)
- YWHAQ (tyrosine 3-monooxygenase/tryptophan 5-monooxygenase activation protein theta)
- YEATS2 (YEATS domain containing 2)
- ATP13A3 (ATPase 13A3)
- ADAM9 (ADAM metallopeptidase domain 9)
- TOP2A (DNA topoisomerase II alpha)
- CD99 (CD99 molecule (Xg blood group))
- MARCHF6 (membrane associated ring-CH-type finger 6)
- VIM (vimentin)
- GULP1 (GULP PTB domain containing engulfment adaptor 1)
- CALM1 (calmodulin 1)
- KLF7 (KLF transcription factor 7)
- BNIP3L (BCL2 interacting protein 3 like)
- ITPRID2 (ITPR interacting domain containing 2)
- ZEB1 (zinc finger E-box binding homeobox 1)
- DST (dystonin)
- FRMD5 (FERM domain containing 5)
- OGA (O-GlcNAcase)
- ARL4C (ARF like GTPase 4C)
- SERPINE2 (serpin family E member 2)
- HUWE1 (HECT, UBA and WWE domain containing E3 ubiquitin protein ligase 1)
- TXNIP (thioredoxin interacting protein)
- ZEB2 (zinc finger E-box binding homeobox 2)
- MT2A (metallothionein 2A)
- FBXL2 (F-box and leucine rich repeat protein 2)
- MYADM (myeloid associated differentiation marker)
- SERINC3 (serine incorporator 3)
- NGLY1 (N-glycanase 1)
- RAI14 (retinoic acid induced 14)
- EXOC6B (exocyst complex component 6B)
- CCDC88A (coiled-coil and HOOK domain protein 88A)
- CD44 (CD44 molecule (IN blood group))
- DPYSL3 (dihydropyrimidinase like 3)
- OPTN (optineurin)
- PHLDA1 (pleckstrin homology like domain family A member 1)
- CDH2 (cadherin 2)
- SH3BP5 (SH3 domain binding protein 5)
- MT1X (metallothionein 1X)
- WDFY1 (WD repeat and FYVE domain containing 1)
- GLS2 (glutaminase 2)
- ZNF148 (zinc finger protein 148)
- TPM3 (tropomyosin 3)
- YWHAZ (tyrosine 3-monooxygenase/tryptophan 5-monooxygenase activation protein zeta)
- PCGF5 (polycomb group ring finger 5)
- ZFP36L1 (ZFP36 like 1 zinc finger CCCH-type)
- GLG1 (golgi glycoprotein 1)
- TNIP1 (TNFAIP3 interacting protein 1)
- HIVEP3 (HIVEP zinc finger 3)
- FNDC3B (fibronectin type III domain containing 3B)
- ANXA2 (annexin A2)
- ITCH (itchy E3 ubiquitin protein ligase)
- MBNL2 (muscleblind like splicing regulator 2)
- ARL6IP1 (ARL6 interacting reticulophagy regulator 1)
- PRRC2C (proline rich coiled-coil 2C)
- WASHC4 (WASH complex subunit 4)
- XPO1 (exportin 1)
- ANO6 (anoctamin 6)
- VPS13B (vacuolar protein sorting 13 homolog B)
- CALU (calumenin)
- CD109 (CD109 molecule)
- LIFR (LIF receptor subunit alpha)
- GPBP1 (GC-rich promoter binding protein 1)
- MARK3 (microtubule affinity regulating kinase 3)
- HLA-E (major histocompatibility complex, class I, E)
- AVL9 (AVL9 cell migration associated)

Decreased expression (100):
- COL5A1 (collagen type V alpha 1 chain)
- ADAMTS6 (ADAM metallopeptidase with thrombospondin type 1 motif 6)
- HSPA5 (heat shock protein family A (Hsp70) member 5)
- CDH13 (cadherin 13)
- KCNQ5 (potassium voltage-gated channel subfamily Q member 5)
- PODXL (podocalyxin like)
- TMSB10 (thymosin beta 10)
- FN1 (fibronectin 1)
- CACNA2D3 (calcium voltage-gated channel auxiliary subunit alpha2delta 3)
- GAPDH (glyceraldehyde-3-phosphate dehydrogenase)
- POTEF (POTE ankyrin domain family member F)
- ZC3HAV1 (zinc finger CCCH-type containing, antiviral 1)
- EGFR (epidermal growth factor receptor)
- ANKRD11 (ankyrin repeat domain 11)
- EFNA5 (ephrin A5)
- MDM2 (MDM2 proto-oncogene)
- LMNA (lamin A/C)
- S100A10 (S100 calcium binding protein A10)
- ABI3BP (ABI family member 3 binding protein)
- NDRG1 (N-myc downstream regulated 1)
- RIGI (RNA sensor RIG-I)
- RUNX1 (RUNX family transcription factor 1)
- FLNA (filamin A)
- NAV1 (neuron navigator 1)
- GBE1 (1,4-alpha-glucan branching enzyme 1)
- RPL35A (ribosomal protein L35a)
- ABL2 (ABL proto-oncogene 2, non-receptor tyrosine kinase)
- AHNAK (AHNAK nucleoprotein)
- TPT1 (tumor protein, translationally-controlled 1)
- HLA-B (major histocompatibility complex, class I, B)
- IFIT2 (interferon induced protein with tetratricopeptide repeats 2)
- RRBP1 (ribosome binding protein 1)
- SORBS2 (sorbin and SH3 domain containing 2)
- TRIO (trio Rho guanine nucleotide exchange factor)
- MBNL1 (muscleblind like splicing regulator 1)
- RPL23 (ribosomal protein L23)
- SQSTM1 (sequestosome 1)
- FSTL1 (follistatin like 1)
- ITGA3 (integrin subunit alpha 3)
- LOC112694756 (uncharaterized LOC112694756)
- CUX1 (cut like homeobox 1)
- ANKRD12 (ankyrin repeat domain 12)
- ACTG1 (actin gamma 1)
- RPS6KA2 (ribosomal protein S6 kinase A2)
- MAP1B (microtubule associated protein 1B)
- ISG15 (ISG15 ubiquitin like modifier)
- CYTH3 (cytohesin 3)
- MACF1 (microtubule actin crosslinking factor 1)
- TEAD1 (TEA domain transcription factor 1)
- IL7R (interleukin 7 receptor)
- RPLP1 (ribosomal protein lateral stalk subunit P1)
- RPS8 (ribosomal protein S8)
- KDM4B (lysine demethylase 4B)
- TLE4 (TLE family member 4, transcriptional corepressor)
- ARHGEF10 (Rho guanine nucleotide exchange factor 10)
- P4HB (prolyl 4-hydroxylase subunit beta)
- RPS12 (ribosomal protein S12)
- SAMD9 (sterile alpha motif domain containing 9)
- SLC39A11 (solute carrier family 39 member 11)
- PLXNA2 (plexin A2)
- HSPB1 (heat shock protein family B (small) member 1)
- BHLHE40 (basic helix-loop-helix family member e40)
- DCLK2 (doublecortin like kinase 2)
- GOLGB1 (golgin B1)
- RPS24 (ribosomal protein S24)
- RASAL2 (RAS protein activator like 2)
- DENND1A (DENN domain containing 1A)
- EXT1 (exostosin glycosyltransferase 1)
- PALM2AKAP2 (PALM2 and AKAP2 fusion)
- CD59 (CD59 molecule (CD59 blood group))
- ALCAM (activated leukocyte cell adhesion molecule)
- PCDH7 (protocadherin 7)
- HS3ST3A1 (heparan sulfate-glucosamine 3-sulfotransferase 3A1)
- CDPF1 (cysteine rich DPF motif domain containing 1)
- SP100 (SP100 nuclear body protein)
- RPL28 (ribosomal protein L28)
- RPS3 (ribosomal protein S3)
- OASL (2'-5'-oligoadenylate synthetase like)
- XKR6 (XK related 6)
- FBXL7 (F-box and leucine rich repeat protein 7)
- CCND1 (cyclin D1)
- FNDC3A (fibronectin type III domain containing 3A)
- HDAC9 (histone deacetylase 9)
- MSI2 (musashi RNA binding protein 2)
- RSAD2 (radical S-adenosyl methionine domain containing 2)
- ZSWIM6 (zinc finger SWIM-type containing 6)
- INTS6 (integrator complex subunit 6)
- RPTOR (regulatory associated protein of MTOR complex 1)
- S100A6 (S100 calcium binding protein A6)
- RPS19 (ribosomal protein S19)
- GADD45A (growth arrest and DNA damage inducible alpha)
- SEMA5A (semaphorin 5A)
- MED13L (mediator complex subunit 13L)
- IPO9 (importin 9)
- HNRNPA2B1 (heterogeneous nuclear ribonucleoprotein A2/B1)
- ADARB1 (adenosine deaminase RNA specific B1)
- AGAP1 (ArfGAP with GTPase domain, ankyrin repeat and PH domain 1)
- KIAA1549L (KIAA1549 like)
- SDK1 (sidekick cell adhesion molecule 1)
- IGF2BP2 (insulin like growth factor 2 mRNA binding protein 2)

Gene list: Valdecoxib_A-172
Valdecoxib perturbation in A-172 cell line (Tahoe Therapeutics)
